CPC006 SKLU1 6H-imodium-10.0
Homo sapiens, Enrichr library LINCS L1000 Chem Pert

Set type: genes differentially expressed after treatment with a drug or compound
Resource: https://clue.io/

Up-regulated or higher (79):
P2RY13, INVS, TOX4, TAF4, TJAP1, MELK, ADGRL4, KDM4A, LOC145678, CCL18, PLA2G2E, FKBP14, MLEC, IL21R, TXNRD1, ASPN, VIPAS39, ESR1, WNT7A, TATDN2, ABHD6, ZNHIT3, KCNQ2, IFNAR1, AAK1,
HBB, DEFB1, ADD3, KLHL26, ARID4B, ARHGAP28, KDM3A, EIF5A, SPICE1, TNK2, PSMB5, PMP22, XK, ZNF10, MPP3, LHCGR, XBP1, MARS1, NPRL3, ABI2, STX1A, RAB11FIP2, ARHGAP33, GUF1, DNAI2,
PKLR, FOXM1, TM4SF1, EHD2, EPS8, WASHC3, DNTTIP2, UGDH, CD7, EPS15, AP3S2, AGPAT5, NOTCH1, NPBWR2, ASB4, TBC1D1, CLEC7A, IGHM, GINS3, PREPL, EIF4E, TANC2, SIGLEC8, HEY1, IGF1R,
DDX19A, PARD3, MOG, TALDO1

Down-regulated or lower (52):
- ACLY (ATP citrate lyase)
- ACTL7A (actin like 7A)
- ADSL (adenylosuccinate lyase)
- AKR1C1 (aldo-keto reductase family 1 member C1)
- ARHGAP35 (Rho GTPase activating protein 35)
- ARRB2 (arrestin beta 2)
- ASIC2 (acid sensing ion channel subunit 2)
- ASMT (acetylserotonin O-methyltransferase)
- ATF7IP (activating transcription factor 7 interacting protein)
- BABAM2 (BRISC and BRCA1 A complex member 2)
- BAMBI (BMP and activin membrane bound inhibitor)
- BCAT2 (branched chain amino acid transaminase 2)
- C11orf71 (chromosome 11 open reading frame 71)
- CAPN1 (calpain 1)
- CASP6 (caspase 6)
- CBX1 (chromobox 1)
- CCDC59 (coiled-coil domain containing 59)
- CD200 (CD200 molecule)
- CPNE6 (copine 6)
- CPS1 (carbamoyl-phosphate synthase 1)
- CST6 (cystatin E/M)
- CTSH (cathepsin H)
- DHX29 (DExH-box helicase 29)
- EDDM3B (epididymal protein 3B)
- FAM90A1 (family with sequence similarity 90 member A1)
- FGF14 (fibroblast growth factor 14)
- FXYD5 (FXYD domain containing ion transport regulator 5)
- GRB10 (growth factor receptor bound protein 10)
- H2BC12L (H2B clustered histone 12 like)
- HEMK1 (HemK methyltransferase 1, mitochondrial release factors N(5)-glutamine)
- HLF (HLF transcription factor, PAR bZIP family member)
- HLTF (helicase like transcription factor)
- ID2 (inhibitor of DNA binding 2)
- LAMB4 (laminin subunit beta 4)
- LDB3 (LIM domain binding 3)
- MAP2K2 (mitogen-activated protein kinase kinase 2)
- NCR3 (natural cytotoxicity triggering receptor 3)
- NPRL2 (NPR2 like, GATOR1 complex subunit)
- PLEKHM1 (pleckstrin homology and RUN domain containing M1)
- PPP4C (protein phosphatase 4 catalytic subunit)
- PRCP (prolylcarboxypeptidase)
- PRKACA (protein kinase cAMP-activated catalytic subunit alpha)
- RREB1 (ras responsive element binding protein 1)
- SCRN1 (secernin 1)
- SEC22B (SEC22 homolog B, vesicle trafficking protein)
- TEDC2 (tubulin epsilon and delta complex 2)
- TMT1A (thiol methyltransferase 1A)
- TRAM2 (translocation associated membrane protein 2)
- UBE2J1 (ubiquitin conjugating enzyme E2 J1)
- ZBTB35 (zinc finger and BTB domain containing 35)
- ZNF83 (zinc finger protein 83)
- ZNF91 (zinc finger protein 91)
